# Signatures modulated transformation process relative, PMC6940909 (Table1)

Organism: Homo sapiens
Source: Enrichr library Table Mining of CRISPR Studies
Set type: hits from tables of published CRISPR screens

Genes (15):
- DUSP4 (dual specificity phosphatase 4)
- SOCS2 (suppressor of cytokine signaling 2)
- G0S2 (G0/G1 switch 2)
- TNFRSF11B (TNF receptor superfamily member 11b)
- DOCK4 (dedicator of cytokinesis 4)
- ELF1 (E74 like ETS transcription factor 1)
- CDH11 (cadherin 11)
- DKK1 (dickkopf Wnt signaling pathway inhibitor 1)
- SRPX (sushi repeat containing protein X-linked)
- MYLK (myosin light chain kinase)
- MX1 (MX dynamin like GTPase 1)
- GREM1 (gremlin 1, DAN family BMP antagonist)
- SPRY2 (sprouty RTK signaling antagonist 2)
- ARID5B (AT-rich interaction domain 5B)
- LPAR1 (lysophosphatidic acid receptor 1)

Study: PMC6940909
